Gene list: GSE111247 14 V 4 TEMOZOLOMIDE HUMAN
Species: Homo sapiens
Database: Enrichr library RummaGEO DrugPerturbations 2025
Study: GSE111247
Set type: genes differentially expressed after treatment with a drug or compound
Resource: https://rummageo.com/

Up-regulated or higher (1218):
RXYLT1, KIF22, TIMM50, CAMLG, ZC3H14, PCGF6, TAF1C, PSTK, MRPL9, TRDMT1, MIS18A, EDN1, RPL14, AKAP12, TFAM, SLC25A5, SDHB, SPINK1, ACOT9, CNTNAP3, PDCL3, POLR1F, SEMA3A, CT55, NUP85,
E2F2, ACTG1, HSP90AA1, RAB11FIP1, EML1, MKI67, WBP4, LSAMP, RNASEH1, HAUS2, PGBD1, PDS5B, USP1, JPT1, PRPS1L1, RNF121, TTC38, TUBB, TRIM28, KBTBD8, TOMM40, BCS1L, RPF2, TNRC6A, UTP14A,
FBXO45, REEP5, HELLS, CPNE7, MRPS9, MMACHC, RNF169, CKAP2L, PRIM1, HNRNPA1, DNAJC9, SLC5A6, CYP3A7-CYP3A51P, WDR76, GGCT, EBNA1BP2, ACBD7, EIF3D, CHTF18, CCDC27, H2AZ2, PALS1, PBRM1, RTEL1, MDFIC,
SLC35A1, PPIL1, CYGB, ZNF583, PKP3, CCDC86, CD320, BRD8, RFC3, SERBP1, TRPC3, MRPL42, COMMD10, PUS7L, TTC31, MARS2, SLC16A2, PRKDC, WDR7, ENOSF1, EXOSC3, PSMD2, RPS8, EXOSC5, E2F8,
TTL, COPS6, DHODH, AFG1L, DAZAP1, CHAF1A, AATF, MRPL47, RPIA, PHF10, LRPPRC, TAF9B, CEBPZ, DNAJC11, ACOD1, SPOCK1, TEAD4, CCL2, MMP10, IMPDH2, CNNM1, TMEM109, FBL, KRI1, PRKAG2,
RPL22L1, DSEL, ICE2, UTP20, SNRPD2, MRPS31, SLC43A3, SLC6A6, FAM120A, SNRPE, DROSHA, PYGM, TANGO6, CWC15, CASP2, DOLPP1, NIP7, CENPS-CORT, BMAL2, OXA1L, RPS4X, SLC25A30, FAM20C, TRMT13, FOXF2,
ZFP91, ECT2, SIM2, RBMX, WDR87, NDUFAF8, MAP4K5, NUP50, DDX18, NOP58, RPL26, ANO5, CMSS1, DNAJC7, SMC1A, FAF1, DPF1, IPO4, RPL10A, LARS2, FAM216A, WDR5, TUBA4A, MTERF3, AOPEP,
ANKRD13A, AHCY, CDK10, LOC102724023, PNN, UBE2I, ALCAM, CENATAC, GPR22, CCT2, IPO9, ZHX3, IGSF9, SGF29, IPMK, KIFBP, XRCC1, NUDT15, GPATCH11, SFXN4, ZNF649, UTP18, PRMT3, APPL1, EIF2B3,
NUDC, LYPD1, RPL7, FARSB, TMEM64, CCDC85C, HTR3A, PRPF38A, CUL2, UMPS, URB1, TEAD1, RPS17, CBX3, ARHGEF16, TRAM2, FANCL, PSPC1, SLC35D1, PDZD8, SSRP1, KBTBD6, ACP4, ATAD3B, TRERF1,
NSD2, KAT2A, MAP3K4, ATAD5, IL1B, FASTKD3, TRIO, NEK4, FRMD3, LARP1B, HNRNPDL, MUSK, CIAO1, KCTD3, PFKM, CASC3, CLSPN, RIPK2, TUBGCP3, DKC1, APEX1, FAM120C, TCOF1, GNL3, UNG,
LTV1, EIF1AX, DDX55, IGF1R, GRSF1, HEATR3, WDHD1, CTSB, SF3A3, CDK5RAP1, TBC1D24, ZC3HC1, LDLR, CCT7, HSD17B6, CDH13, TRAP1, PM20D2, KDM1A, CEP72, RPS24, EED, STARD7, CIAPIN1, TPI1,
CTSZ, RWDD4, FASTKD4, CEP135, HNRNPH3, MRPL41, CALB2, RBM22, PHB1, SCIN, PTTG1IP, PLAU, ADGRE5, ZNF655, BMP2K, ASCC3, IPO5, ASCC2, LIMCH1, SKA2, TAF4, SNX5, TTLL4, CYB5A, MLEC,
RPL21, GINS3, BUB1, HERC1, EIF2S1, ZNF551, NOLC1, HAUS5, ZNHIT6, ENTHD1, ERCC6L, NONO, CTR9, TXNL4B, GEMIN5, HNRNPUL2, STOML1, DUT, DHX15, ILF2, PSMC3IP, GPC6, RIOK1, ESYT3, WRN,
BAZ1B, MYCBP2, PTMA, TFDP1, ESCO2, THOP1, PRPF38B, NUFIP1, ATP5F1C, FANCI, ASB5, AFG2B, PALB2, NPAS4, SHOC1, EIF4G2, CHAC2, RPS25, BCO2, CCDC136, PRPS2, TRIT1, TBCD, POLA2, LIFR,
PDSS1, RAD51AP1, AMMECR1, TRIP13, NOL6, GINS2, ADAT2, DTYMK, SLC25A28, ESF1, RRP8, SUV39H2, UBTF, CTCF, ARL4A, BRD9, PDE12, CDT1, SNRNP48, DDB2, UBE2C, CLNS1A, PRMT1, KHDRBS1, NOC2L,
HASPIN, RNF8, GUCY2F, TNFRSF11A, LONP1, SMAP2, TMEM201, ATP10B, FRG1, SIX1, KCTD1, SOX11, ELP4, TEX2, PPIA, CPA4, AKIP1, YLPM1, TSR1, FIGNL1, PCBD2, RAMP3, KIAA0930, GOT2, HMGXB4,
CCNE2, POLE2, PSMD6, POLR3F, FSD1, GPR39, RIOX2, NEK10, GFRA2, NUP160, MPG, HIF1A, ANKRD23, CAB39, XRCC5, TMPO, NRP2, TTC13, PRMT7, PARK7, MCM10, POLR3K, PPA1, RBPMS, OTULINL,
TEDC2, MSH2, BOLA3, SULF2, FXN, TCTN2, CHAF1B, FAM111B, C14orf39, UPF3B, NCAPH2, SCFD2, ABHD12, WDR74, DHX33, DDX47, CCDC14, METTL1, VDAC1, TIPIN, ADCY1, POLR1E, LSM12, DCLRE1B, BAMBI,
LRRC10B, DHFR, CCNI, FANCC, PTCD2, ATP5PB, LMNB2, VOPP1, FGD6, TXNRD2, MRTO4, ERLIN1, HSP90AB1, DOP1A, TFAP4, TDP1, IARS2, ZNF100, ELAVL2, NIFK, RANGAP1, FBXO5, HNRNPF, RSL1D1, PRKG1,
CYP2S1, ZBTB35, RBM45, COPS2, RPP40, RRP1B, POLR1G, CRY1, NR2C2AP, MMP12, MXD3, CHAMP1, PRPF19, ERCC3, SRSF4, GARIN5B, AFG2A, CRTAP, MDN1, KRT5, DONSON, SLC25A17, DNAJC8, DESI2, CTPS1,
GEMIN6, CDC7, USP37, AXL, HIRIP3, DDX56, COL18A1, NEDD4L, KLF10, ZC3H12B, ADSL, RIN1, PKMYT1, RRM2, TMED6, CTSC, LACTB, RAD54B, SLC4A7, GNL2, ANP32A, IPO7, CWC27, EVI2B, VANGL1,
ICMT, BDH1, THSD8, SMC5, IPO8, NOC3L, MRM2, NAT10, AMOTL1, HNRNPUL1, ERI1, MYCBP, ABCE1, KPNB1, TATDN1, ZNF26, PCDH20, OPN3, HEATR1, HEG1, TONSL, IL1RAPL1, PYDC1, NVL, TSPEAR,
IL11, PORCN, SUCLG1, CD109, TM4SF4, ITGB2, KIF20B, MATCAP1, MAP3K15, BYSL, NUCKS1, BASP1, PLPP4, S100A2, TACR3, PHB2, SUMO2, ADAM12, SNAPC1, POLR1D, MCM4, TARDBP, NUP54, BTN3A3, WDR77,
NUDT21, GNAI1, RAN, TOMM70, CHD1L, MUTYH, SLC25A15, RUVBL1, HPRT1, CPSF2, SLC1A1, GNPDA1, COPS3, ARHGAP18, CPOX, PNO1, ATP5MC3, NHP2, FANCG, EXOSC2, BDP1, DEK, AMPD1, CORO1A, UPF2,
PAQR5, USP47, MRPL21, ATP5F1A, INTS10, ALKBH2, MRPL37, EIF3A, SF3A2, RFC5, APLN, TRUB1, ERAL1, NME1, SLC4A8, NDUFB9, VARS1, LDHA, TRMT6, UBE3C, ZNF483, TIMELESS, MSH6, HMGB2, CHEK1,
MCM7, STARD13, NAP1L4, HOXA3, PDCD5, COQ2, ACRV1, PODXL2, CARD10, LRRC10, ASF1B, CHID1, EVA1A, CEP85L, LONP2, NNAT, DDX51, IGFBPL1, TMX2, ZGRF1, HOMER1, UHRF1, SEC62, CYP26C1, HAUS3,
NOP9, MBLAC2, MRPL19, USP7, RAB33B, TUFM, QTRT2, GPATCH1, TFPI2, ISOC1, INHBB, EEF1B2, ERCC2, ZNF326, UPF1, SIGMAR1, GRAPL, LYAR, COX16, TRMU, ADAMTS16, CENPX, MTM1, MRPL24, CCT5,
CCAR1, C2orf69, TAF5, CHRNB3, CLUH, SHMT1, PRDM15, PRTFDC1, MRPL32, TARBP1, PHF19, PINX1, IFRD2, FDXACB1, PKN3, EXOSC10, DENND2A, H1-3, INTS2, LSM2, NUAK1, MRPS18C, SLC38A5, PLK4, ZMIZ1,
BOP1, MRPS35, WDR12, FASTKD2, CAMSAP1, PDRG1, PPP1CC, NOM1, NDUFAF5, UBE3A, RLIG1, SKA3, ATPSCKMT, MYO19, RCCD1, HLTF, TATDN2, MRPL20, PRKCH, MICOS10, MICAL3, OSMR, ANAPC1, RSL24D1, NXN,
PDCD2, VSIR, GRPEL1, CSKMT, LAMB1, WDR82, CCL26, E2F1, TSEN54, UCHL5, BCCIP, DHTKD1, NOL8, PPP4R1, CCDC77, LEFTY1, HAUS1, EIF2B1, UCK2, CLN6, LRIG1, DPF3, NOB1, PPP2CA, PUS7,
RNF34, ALYREF, AQP6, AARS2, PDE4B, TFAP2C, ABCB10, FUBP1, PCNA, TOP2A, PRMT5, RBBP8, MTA2, RTTN, PGAM5, RNASEH2A, ALDH1B1, RMDN3, XPO5, TIMM21, DELE1, COL7A1, NEK6, SLC19A1, C19orf33,
GLIS3, CAMK2G, RPF1, RPL7A, RASGRP3, XRCC3, EARS2, MTRR, MCM5, SNRPD3, DDX39A, CSTF1, RNASE3, ZFYVE19, LRRC45, GPAT2, NOP2, SLC25A19, TUBB4B, DPYD, UTP4, DDX19A, TOPBP1, GJA3, CSTF2,
GTF2F2, RBBP4, HNRNPD, RECQL4, KDELR2, PRSS23, OBI1, SMARCA5, COASY, MITF, EIF4G1, SPATA33, RFT1, NF2, ARHGAP11B, MRPL15, BNC2, VRK1, KIAA2013, IL33R, SYNJ2, PCDH9, FKBP4, ZWINT, SRSF2,
CD44, MPHOSPH9, NUAK2, CDK15, VBP1, IQCC, PPT2, ZNF367, THBS1, CCT8, SMARCA4, DGCR8, TNPO2, GTPBP3, FN3KRP, POLR1A, YWHAQ, HIC1, NKRF, RALGPS2, MRPS27, CDCA4, COA7, ELAC2, SMC3,
SCO1, EIF2B5, CRCP, METAP2, SLX4, CACNA1D, PADI2, CALM1, CDCA2, TYMS, SHPK, PPRC1, UNC5C, C9orf40, LRPAP1, PRKAR2A, UBR7, CENPP, EIF4A3, RPL12, CBX5, ABCB1, MPP4, COPS4, PDCD11,
POLD1, MCU, SRSF3, AKAP1, ANXA13, TANK, RRN3, HNRNPAB, CCAR2, TTI1, CASP8AP2, BPNT2, PNPLA5, CPSF6, DPY19L1, NOP56, TMEM244, MOBP, MMS22L, PLN, EIF2B2, MCM6, IMP4, TUBA1C, FNDC8,
MECOM, MRRF, AK2, MPDU1, NPM3, CRISPLD2, LSM4, MYB, PAWR, ALMS1, WDR62, BLM, RPL23A, ARMC1, LAS1L, PARP1, CERS6, DDX23, SUPT16H, ZNF718, RBM17, TOMM5, UBXN10, DHX9, CERS2,
ADI1, PA2G4, RNGTT, DARS1, SERPINA5, KIAA1328, HSPA8, NKD2, KIF15, ZFP92, ARHGAP19, LIN9, RCC1, BACE1, DNMT1, GFM1, ACAD9, PFAS, NUP107, CEP152, SRRT, NXPE1, ADAMTS6, NDC1, DENR,
SLFNL1, KATNBL1, POLA1, TMEM74B, NUP58, ABCF2, WDR3, NDOR1, SFRP1, NGFR, RBM3, HARS1, FOXL3, ACACB, ARTN, SRSF1, HNRNPR, LSG1, CTNNAL1, SPAG17, NCAPH, NFATC2IP, MICALL2, AGK, YWHAE,
PPP1R13L, BRI3BP, NUP37, UQCR10, RBL1, BLTP3B, TOMM20, HNRNPM, CGB5, DENND3, GOLM1, MYPN, TMEM38B, RAI1, URB2, ADGRA3, PIEZO2, ZNF507, ATP5MC1, RBM28, HAUS6, RPL7L1, NINJ2, NSUN2, COPG2,
SUGT1, RFC4, NUDT19, FOXRED2, CAPN2, TRMT44, POLR1B, NMT2, ICE1, CYP2U1, RPS7, CEP192, PWP1, RPS6KB1, SPIN4, MYBL1, SRI, FTSJ1, TMEM106C, MRPL1, TCF19, ILF3, RANBP1, NAA15, HAUS8,
NPM1, DUS4L-BCAP29, NAA16, OSGEP, TTC16, UBASH3A, CDH6, PTDSS1, POLE3, SERPINB2, CIBAR1, HDGF, AK8, NUP188, THUMPD3, CHD4, UBR5, TUBGCP4, PIK3CB, MRPS18B, BUB3, HIVEP3, TUBG1, RIN2, IGFBP6,
PWP2, BOLA2-SMG1P6, HMBS, GTPBP4, CDCA7L, UCN2, NAPG, MTBP, PAK1IP1, DSCC1, NETO2, TIMCC, FGF14, CKAP2, ZBTB18, SLC14A1, ANAPC7, RNASE7, EIF3B, CHML, PLAUR, RUNDC3B, MYBBP1A, HEXB, CLSTN1,
CDK6, AQR, WDR36, TAFAZZIN, HS3ST3A1, EXOC2, LAYN, DLST, NACA, THEM4, CDC25A, SRSF10, TAC4, RPS26, RFC2, CDKN2C, UTS2B, RPS3A, ZC3H8, RPL32, CCT3, METTL17, RPSA, MRPL18, PDHX,
WDR33, TAGLN2, SF3A1, SRSF7, PLK2, SAPCD2, AUNIP, NOP14, SLC23A1, UBE2G2, CYP1B1, SLBP, CDCA8, AMIGO3, EGFR, MCM8, WDR35, DUS2, METAP1, ITPRID2, PRPF4, PET117, API5, ENO1, MTR,
PHAX, PALM2AKAP2, TOP3A, ATP1B1, DOCK2, CCT6A, SUCLG2, FZD4, DBR1, FSTL3, EWSR1, HADH, MRPL35, MRS2, IL24, FITM2, TICRR, BPI, DCPS, ALG1, RPUSD4, WDR4, INCENP, TIMM8A, RPL22,
YEATS4, ARHGEF4, ATAD2, TLN2, H2AC7, RPGRIP1L, PGAM4, CEP20, ANKLE1, PTPN1, FBXO21, DCTPP1, NOP16, XRCC6, MAK16, EXT1, ZNF22, DCK, WDR46, MRPL58, SDHA, CDC45, SNRPF, C1QBP, FANCE,
TPR, DOCK7, DNAJC5, DTD1, LUC7L3, ACP3, LYST, ADAM29, NDUFV2, ENO3, FKBP15, SNRNP25, VKORC1L1, UACA, GGA2, MRPS22, SMCHD1, TUBGCP5, POLR2D, PAXIP1, HNRNPU, STRIP2, MYLK2, EIF4E, TJP2,
SLC35F2, ALX4, KLF17, EFCAB11, CCDC15, CENPM, ATRIP, CCIN, CARNMT1, AFG3L2, CNOT7, NOL11, PIGU, RPS18, VGLL3, MCM3, PPM1G, NRM

Down-regulated or lower (1277):
AAK1, AAMDC, AARS1, ABCB5, ABHD4, ACBD3, ACD, ACLY, ACOT1, ACSS2, ACY3, ADAM17, ADARB2, ADGRL2, ADGRV1, ADIPOR2, ADM2, AGBL5, AGO4, AHR, AIFM2, AKAP10, AKNA, AKR1A1, AKR1C8,
AKT3, ALG13, ALG2, ALKBH6, ALPK1, AMFR, AMMECR1L, AMT, ANAPC16, ANG, ANKHD1, ANKRA2, ANXA11, ANXA7, AP1M2, AP2B1, APBB2, APOA4, APOBEC3G, APOC1, APOL1, APOL2, APOL6, ARAP1, ARF1,
ARF3, ARF5, ARFIP2, ARHGAP21, ARHGAP25, ARHGAP9, ARHGEF2, ARHGEF3, ARID1B, ARL8B, ARLN, ARMCX3, ARMCX6, ARPC1B, ARPIN-AP3S2, ARSD, ASAH1, ASCC1, ASNS, ASPNAT, ASPRV1, ASS1, ASXL3, ATF3, ATF4,
ATF7, ATG101, ATG13, ATG7, ATG9B, ATOSB, ATP13A2, ATP1A2, ATP5F1E, ATP6AP1, ATP6V0E1, ATP6V1E1, ATXN2L, AZIN2, B3GNT9, B4GALNT4, BACH2, BAZ2A, BAZ2B, BBC3, BBS12, BBS9, BCAR3, BCL10, BCL11B,
BCL2L13, BET1, BET1L, BEX2, BHLHE40, BKGD, BLOC1S3, BLTP3A, BLVRB, BMAL1, BMP6, BNIP3L, BORCS5, BSCL2, BSDC1, BTBD3, BTG2, BTN3A1, BTN3A2, BUB1B-PAK6, C11orf21, C14orf119, C17orf100, C19orf12, C1orf198,
C22orf23, C5AR1, C6orf62, C8orf82, C9orf72, CAB39L, CACNB1, CADPS, CALCA, CALCOCO1, CALCOCO2, CARD16, CARD18, CARD6, CARS1, CASK, CASP5, CASTOR1, CC2D2A, CCDC163, CCDC28A, CCDC9, CCL17, CCM2L, CCNDBP1,
CCNG2, CCNI, CCNYL1, CCPG1, CCSER2, CD9, CDC42BPA, CDC42EP5, CDC42SE2, CDCP2, CDHR1, CDK13, CDK19, CDK20, CDK2AP2, CDK9, CDKN1B, CDKN2B, CDPF1, CELSR1, CELSR3, CEP126, CERT1, CETN2, CFAP36,
CFAP73, CFH, CHAC1, CHD6, CHIC2, CHMP2A, CHMP4B, CHMP5, CHODL, CHORDC1, CHPF, CHRNA1, CHRNB1, CHST15, CIB2, CLCN3, CLCN6, CLCNKA, CLDN12, CLEC12B, CLEC2D, CLIC1, CLIC4, CLINT1, CLN8,
CMIP, CMKLR2, CMTM4, CNIH3, CNOT10, CNOT12, CNOT4, CNRIP1, COBLL1, COG5, COG6, COL11A2, COL9A2, COLGALT2, COMMD6, COPA, COPB2, COPG1, COPZ2, CORO1B, COX7A2L, COXFA4L2, CPEB3, CRB3, CREB5,
CREBRF, CRTC3, CRYZ, CSRNP2, CSRP1, CST3, CSTB, CTBP2, CTNNA1, CTSL, CUL7, CYB561, CYB5B, CYBA, CYBRD1, CYFIP1, CYP2R1, CYP4F11, CYP51A1, CYS1, CYSTM1, CYTH2, DAB2IP, DAZAP2, DBI,
DBNDD1, DCAF6, DCTN1, DCUN1D4, DDAH2, DDIT4, DDIT4L, DDR2, DDX19B, DENND10, DEPTOR, DERL1, DERL3, DGUOK, DHCR24, DHCR7, DHDDS, DHRS7, DHX40, DISP1, DLEC1, DLGAP1, DLGAP4, DMGDH, DMTN,
DNAAF9, DNAI3, DNAJB9, DNAJC1, DNAJC10, DNASE2, DNHD1, DNPEP, DOK1, DOK7, DORIP1, DPYSL2, DSCAM, DST, DTX2, DTX3, DUSP11, DUSP16, DUSP4, DYNC1H1, DYNC1I1, DYNC2H1, DYNLRB1, DYNLT3, EAF1,
ECH1, ECM1, EDEM1, EEF1AKMT3, EFCAB14, EFHD1, EFR3A, EGFL7, EIF1, EIF1AD, EIF2AK1, EIF2AK3, EIF2S2, EMID1, ENSA, ENTPD6, ENTREP3, EPAS1, EPB41, EPS8L1, ERC1, ERCC6, ERG28, ERN1, ERP29,
ESYT1, ETF1, ETNK2, ETV6, EXOSC6, FABP3, FADS2, FAM114A1, FAM120AOS, FAM219A, FAM219B, FAM229B, FAM53C, FAM91A1, FASN, FBXO10, FBXO38, FBXO42, FBXO7, FCHSD1, FCHSD2, FDFT1, FDPS, FGF10, FGF13,
FGFBP2, FGFR1, FICD, FKBP2, FLACC1, FLRT1, FLRT3, FLVCR1, FMN1, FMNL3, FMO4, FOXC2, FOXD1, FOXI3, FOXO3, FOXP1, FREM1, FRY, FTH1, FTL, FYN, FYRD1, FZD9, GAB2, GABARAPL2,
GABRG1, GAN, GAREM1, GARRE1, GARS1, GATAD2B, GBE1, GCC1, GCNT4, GDAP2, GDF15, GDNF, GFPT1, GGT7, GHITM, GID4, GLMP, GLYATL2, GMPPA, GMPR2, GNAI2, GNAQ, GNAS, GNE, GNG5,
GOLGA2, GOLGA3, GOLGA6L7, GOLGA8B, GOLGA8J, GOLGB1, GOLM2, GOLPH3L, GOLT1A, GORASP2, GPC1, GPHRB, GPR107, GPR157, GPR158, GPR37, GPR63, GPR84, GPT2, GRAMD2B, GRIPAP1, GRK3, GRN, GSAP, GSK3B,
GSN, GTPBP2, GZMK, H2AC6, H2BC21, H3-3B, H4C15, HABP4, HADHA, HADHB, HAS2, HAX1, HBP1, HCN3, HDAC5, HDAC9, HDDC2, HDGFL3, HDHD3, HDLBP, HEBP2, HECA, HELT, HERPUD1, HES6,
HEXA, HEY1, HEY2, HID1, HIF1AN, HINT1, HIP1R, HMBOX1, HMGCL, HMGCR, HMGCS1, HOMEZ, HOXB4, HOXB7, HOXB9, HS1BP3, HSD17B14, HSD17B7, HSPA1A, HSPA5, HSPA9, HSPB7, HTR1D, HTR7, HYAL3,
HYOU1, IARS1, IBSP, IDH1, IDI1, IFI35, IFNGR1, IFNGR2, IFT20, IFT43, IFT52, IFT70A, IFT70B, IGBP1, IGF2BP2, IGFBP2, IGIP, IGSF1, IKBKG, IL17B, IL17C, IL17RC, IL1A, IL2, IL2RB,
IL6, INAFM1, ING4, INHBE, INPP5A, INPP5B, INPP5F, INPP5K, INPPL1, INSIG1, INTS12, IQSEC2, IRF2BP2, ISCA2, ISCU, ISL2, ISY1-RAB43, ITPKC, ITPRIPL2, JAKMIP2, JAZF1, JDP2, JMY, JOSD1, JTB,
JUND, KANSL1L, KCNG1, KCNJ11, KCTD10, KCTD18, KDELR3, KDM4A, KDM5B, KDM7A, KIAA0232, KIAA0319L, KIF13B, KIF1A, KIF3B, KIF3C, KIFC2, KLF11, KLF13, KLF4, KLF6, KLHL2, KLHL24, KLHL28, KLHL36,
KLHL5, KMT5A, KRCC1, KRTCAP2, KYAT3, LACC1, LAMA2, LAMP3, LAMTOR4, LARP6, LASP1, LBHD1, LDLR, LECT2, LEF1, LENG9, LGALS3, LGR6, LIME1, LIN7A, LIPG, LIPT1, LITAF, LMBR1, LMCD1,
LOC102724560, LOC112694756, LONRF1, LPIN1, LRIF1, LRIG1, LRP10, LRP1B, LRRC23, LRRC49, LURAP1L, LYPLAL1, LYSMD1, LYSMD4, LZTS3, MAB21L3, MACROH2A2, MAGED1, MAGED2, MAGIX, MANSC1, MAP1B, MAP1LC3A, MAP1LC3B, MAP1LC3B2,
MAP2K5, MAP2K6, MAP3K7CL, MAP3K9, MAP4, MAP4K4, MAPK10, MAPK3, MAPK6, MARS1, MATN2, MBOAT4, MBOAT7, MBTD1, MBTPS1, MED31, MEF2C, MEIS3, METAP2, MEX3B, MEX3C, MFSD11, MFSD6, MGST3, MIA,
MICA, MID1IP1, MINDY3, MKRN1, MLC1, MMAB, MMP1, MMP11, MMP12, MMP17, MMP24OS, MMP28, MNT, MOGS, MON1B, MORN2, MOSPD2, MPP3, MPZL1, MRTFB, MSMO1, MTCH1, MTFR1, MTHFD2, MTHFR,
MTURN, MUSK, MVD, MVK, MXD1, MXI1, MYO1E, N4BP1, NACAD, NAGK, NAIP, NAMPT, NANS, NARS1, NATD1, NBDY, NBEA, NBPF11, NBPF12, NBPF15, NBR1, NCKAP5L, NCOA7, NDST2, NDST3,
NDUFA1, NDUFAF1, NECAP2, NEDD8, NEK8, NENF, NEO1, NEU3, NFE2L1, NFE2L2, NFIL3, NIBAN1, NIBAN3, NICN1, NIPA1, NIT1, NKAIN2, NMI, NOG, NOVA2, NPAS2, NPC2, NPIPA2, NPIPA9, NQO2,
NRBF2, NRBP1, NRSN2, NSDHL, NSUN4, NTAN1, NTPCR, NTRK2, NUDT14, NUDT18, NUMB, NUMBL, NUPR1, NUTM2D, NXPE3, NXPH4, OAZ1, OAZ2, OAZ3, OCLN, ODAD4, OLAH, OLFM1, OLFML1, OLFML2A,
OPLAH, OPTN, ORAI3, ORMDL2, ORMDL3, OSBP, OSBPL10, OSBPL1A, OSBPL2, OSBPL9, OSCAR, OST4, PAIP1, PAIP2, PALM3, PANK3, PANX2, PAPSS2, PARP8, PARVG, PATL1, PBXIP1, PCDHA7, PCDHB16, PCDHGA10,
PCDHGA2, PCDHGB1, PCDHGB6, PCDHGB7, PCGF5, PCK2, PCP4L1, PCSK9, PCYT2, PDCD4, PDE4D, PDE4DIP, PDE8A, PDIA5, PDXK, PEA15, PECR, PEF1, PELI1, PEX11A, PFDN1, PHACTR3, PHACTR4, PHF1, PHF11,
PHF21A, PHGDH, PHLDB3, PHOSPHO1, PHTF1, PIAS3, PIGU, PIGV, PIK3AP1, PIK3C2B, PIK3IP1, PIK3R2, PIKFYVE, PIP4K2C, PIP4P1, PIP4P2, PIR, PJA1, PKLR, PLA2G3, PLCD1, PLCL2, PLEKHA8, PLEKHG1, PLEKHH2,
PLPP5, PLPPR2, PLS1, PLSCR3, PLXDC2, PLXNA3, PNKD, PNMA2, PNPLA3, PNRC1, POLD4, POLR2G, PPIC, PPIP5K1, PPM1E, PPM1M, PPM1N, PPP1R14C, PRB2, PRDM16, PRDX5, PREPL, PRICKLE1, PRKAB2, PRKAR2B,
PRKCA, PRKCD, PRKCSH, PRKD2, PRPH2, PRR13, PRR15, PRUNE1, PRUNE2, PRX, PRXL2A, PSAT1, PSD3, PSEN1, PSENEN, PSPH, PTMS, PTPDC1, PTPMT1, PTPN12, PTPN21, PTPN4, PTPN9, PTPRD, PTPRH,
PTPRK, PTS, PXDC1, PYCR1, QPCTL, RAB15, RAB22A, RAB31, RAB33A, RAB43, RAB4B, RAB5A, RAB5B, RAB6A, RABGEF1, RALA, RALY, RANBP9, RAP1B, RAP2A, RAPH1, RASD1, RASGRF2, RBCK1, RBFOX1,
RBL1, RBMX, RBPMS2, RBSN, RC3H2, RCAN1, RCAN2, RDH11, RECQL5, REEP2, RGS16, RGS3, RGS6, RGS9BP, RHBDD1, RHOC, RHOQ, RIMOC1, RIMS3, RIPOR1, RNASE4, RNASEL, RNF103, RNF103-CHMP3, RNF11,
RNF13, RNF146, RNF157, RNF181, RNF41, RORA, RPP25, RRAGA, RRAS2, RREB1, RTL8A, RTL8C, RTN2, RTN4, RTN4R, RUSC2, RUSF1, S100A11, S1PR1, SAMD15, SAMD4A, SAMD5, SARAF, SARS1, SC5D,
SCAMP3, SCAMP4, SCD, SCGB1D1, SCMH1, SCN9A, SDCBP, SEC22A, SEC22B, SEC31A, SEC61A1, SEL1L3, SELENOS, SEM1, SENP5, SEPHS2, SEPTIN10, SEPTIN12, SEPTIN6, SERF2, SERGEF, SERINC1, SERINC2, SERINC3, SERINC5,
SERP1, SERPINB6, SERPINI1, SESN1, SESN2, SETD7, SETX, SFT2D2, SGMS1, SGPL1, SGTB, SH2D3C, SH3BGRL, SH3BP5L, SH3KBP1, SH3PXD2A, SH3PXD2B, SH3TC1, SHC1, SHISA4, SHMT2, SHROOM3, SIAH1, SIN3A, SIX2,
SLC10A6, SLC12A6, SLC15A4, SLC16A13, SLC17A5, SLC22A15, SLC22A23, SLC24A1, SLC25A1, SLC25A36, SLC27A1, SLC2A10, SLC2A3, SLC2A6, SLC33A1, SLC35A2, SLC35E1, SLC35E2B, SLC35F6, SLC37A1, SLC38A1, SLC38A3, SLC38A9, SLC3A2, SLC40A1,
SLC41A2, SLC48A1, SLC49A4, SLC4A11, SLC50A1, SLC66A3, SLC6A9, SLC71A1, SLC7A1, SLC9A1, SLC9D1, SLFN5, SLPI, SMAD2, SMIM10L1, SMIM10L2B, SMIM20, SMIM26, SMPD2, SNAI3, SNAPC5, SNCA, SNN, SNRK, SNTB1,
SNUPN, SNX33, SNX9, SOAT2, SOCS1, SOCS2, SOCS4, SORCS1, SOS2, SOX12, SOX13, SP7, SPAG9, SPATA24, SPIRE2, SPNS2, SPRING1, SPRR2D, SPRY3, SPTB, SPTBN4, SQLE, SRD5A3, SREBF1, SREBF2,
SRGAP2C, SRPK2, SRRM3, SRXN1, STARD4, STAT2, STBD1, STIM1, STK32A, STK40, STOML3, STX5, STX8, STXBP1, STYXL1, SUPT7L, SUPV3L1, SUSD6, SV2A, SWI5, SYT14, TAB3, TACC2, TADA3, TAGAP,
TALDO1, TAMALIN, TANC1, TANC2, TANGO2, TAPBP, TARS1, TAX1BP1, TBC1D10A, TBC1D17, TBC1D19, TBC1D20, TBC1D4, TBCEL, TBKBP1, TBL1X, TCEA1, TCEAL9, TCF25, TCN2, TDRKH, TENT5C, TESK2, TFB1M, TFF2,
TGFA, TGFBR3, TGIF1, THSD7B, THTPA, TIMM10B, TIMMDC1, TJP1, TLCD1, TLCD2, TLE4, TM6SF1, TM7SF2, TMBIM1, TMCC3, TMEM120A, TMEM140, TMEM150A, TMEM170B, TMEM184B, TMEM214, TMEM219, TMEM243, TMEM260, TMEM263,
TMEM267, TMEM268, TMEM35B, TMEM41B, TMEM51, TMEM52B, TMEM54, TMEM59, TMEM60, TMEM63A, TMEM8B, TMEM97, TMPRSS9, TMSB10, TMUB2, TNFAIP1, TNFRSF10B, TNIP1, TNNT1, TOX4, TP53, TP53BP1, TP53INP1, TP53INP2, TPBG,
TPD52L1, TPT1, TRADD, TRAFD1, TRAM1, TRANK1, TRIB3, TRIM11, TRIM16, TRIM2, TRIM26, TRIM54, TRIM62, TRMT2B, TRPC4AP, TRPT1, TSC22D3, TSEN15, TSEN34, TSPAN13, TSPAN7, TSPOAP1, TSPYL1, TSPYL2, TTBK2,
TTC3, TTLL1, TUBB2B, TUBE1, TULP3, TUT1, TXNDC15, UBA7, UBAC2, UBC, UBE2E1, UBE2H, UBE2Q2, UBE2Z, UBFD1, UBL4A, UBL4B, UCHL3, UCP2, UFC1, UFSP2, ULBP1, ULK1, UMAD1, UNC13A,
UNC5B, UPP1, URI1, USP11, USP22, USP25, USP32, USP54, USP6NL, USP9X, VASP, VEGFA, VGLL4, VLDLR, VN1R2, VPS37D, VPS39, WARS1, WASF1, WASF2, WASHC2A, WBP1, WBP2, WDR26, WDR37,
WDR5B, WHR1, WIPF2, WIPI1, WNT3, WWP1, XBP1, XIAP, XIRP1, XPOT, YARS1, YIF1A, YIPF2, YIPF3, YIPF4, YPEL2, YPEL5, ZBED3, ZBTB10, ZBTB7B, ZC3HAV1, ZDHHC14, ZDHHC4, ZDHHC5, ZFAND3,
ZFAND4, ZFP28, ZFP36, ZFP36L1, ZFPL1, ZFYVE1, ZMYM2, ZNF160, ZNF229, ZNF277, ZNF329, ZNF362, ZNF396, ZNF471, ZNF490, ZNF516, ZNF518B, ZNF597, ZNF641, ZNF671, ZNF70, ZNF761, ZNF77, ZNF805, ZNF860,
ZSCAN1, ZSWIM8
